ME-31-RM40_1uM (part 1 of 2)
Homo sapiens, Harmonizome dataset NIBR DRUG-seq U2OS MoA Box Gene Expression Profiles

Dose=1uM, (E)-3-[4-[(2-carbazol-9-ylethylamino)methyl]phenyl]-N-hydroxyprop-2-enamide, Histone Deacetylase (HDAC) Inhibitors targeting HDAC9, HDAC5, HDAC7, HDAC8, HDAC11, HDAC10 (Novartis, 11058122)

Link: https://pubchem.ncbi.nlm.nih.gov/compound/11058122
Set type: drug perturbation
Association: gene-drug perturbation associations by differential expression of gene following drug perturbation
Measurement: gene expression by RNA-seq

Increased expression (1292):
MT1E, CYP4F2, IRGM, MT2A, MT1X, SLC25A21, ISG15, CLU, DHRS2, NR1H4, CYP4F3, NEFH, PLK5, MMP10, GAST, PRDX1, EEF1D, MMP1, EGFL7, HBA2, TMPRSS9, TIMP1, ATP1B2, RPL35, STMN4,
DNAJB1, CCN2, CSF3, ATP6V0B, RPS18, DYNLL2, RRM2, RPS5, ELOB, POLR2L, HSPA1A, HRH3, MSRB1, PHLDA2, RPL19, RPL36, SMPD3, LOC112694756, GPX4, COX6A1, DCXR, NPPC, RPLP2, UBA52, NXF1,
SREBF1, NOSIP, CHGA, RPS10, FTCD, RPL3L, RHOB, VGF, ATG101, MICA, TNFSF9, BAIAP2, MAP2K3, UBL5, AVPI1, ASMTL, ZNHIT1, DNAH3, JPT1, TMEM205, RPL32, GSTP1, SNRNP25, TUBB2B, RPS28,
RPL38, SHD, IFI30, TUBA4A, RSL24D1, ARC, ACOT7, RPS21, MRPL55, HBA1, RNF138, FAM89B, PIM3, NDUFB10, SERTAD1, DUSP12, MT3, RPL8, EIF4A3, RPL29, CBX4, HPCAL1, PLK3, RPL18A, IFT22,
RPL23, DISP3, TCN2, SF3B5, CKB, SLC6A3, RPL18, PIKFYVE, SRXN1, CPA4, PRPH2, C11orf86, TUBB2A, MT1H, BOLA2B, PRR20G, FRG2, ZNRD2, MRPL13, RPS19, RPS15, SQSTM1, PARP16, IER2, MKNK2,
IL11, RPL37, ELOF1, OSER1, TUSC2, FLNC, NR4A1, ANTKMT, RPL26, RAB3C, PPY, RNASE7, ING1, PAEP, DDIT3, MT1G, RNASEH2A, CDPF1, PNPLA2, GNB1L, RPL27, AREG, NDUFV1, ATG4B, BBC3,
GCAT, FAU, GADD45B, EIF3L, ARL4D, MCL1, MT1F, CRYM, DUSP2, HMGCS1, UBB, GOLGA7B, CHST8, METRNL, CSRP1, CGREF1, ARL14, UPP1, ARID5A, YKT6, SLC2A3, SCO2, TXNIP, MAP1LC3B, CHLSN,
TENT5B, ACOT1, COL26A1, BLVRB, CALN1, PLCD1, ARRDC4, SELENOM, TMEM198, TRIM9, ATG2A, INSIG1, ATP6V0D1, APEH, RPLP1, RPS9, ATP5F1D, CD320, TXNDC17, HES6, HLA-DMB, BUD31, RPL9, TPI1, MCRIP1,
KRT17, SIRT7, AAMDC, DFFA, ZNF669, C19orf53, SYNGR2, SCRT1, AQP3, UBXN1, MAFK, CEP131, OAZ1, SMARCD2, RPL11, ASB6, EHD1, RPS16, CAMKV, RPL4, PCID2, PSMG3, MICALL2, RPS27, CYSRT1,
CDK2AP2, PTPN1, PLIN5, DNAI1, RRAD, MAPT, NDUFA2, FOSB, RPL36AL, TECR, SERPINE1, TTC9B, BIK, ROGDI, CCDC85B, EFNA3, RPUSD1, C19orf81, POLR2H, SUPT5H, CIAO2B, SWI5, RPS24, UBE2S, EDF1,
ZFP36, DEF8, PGF, METTL23, RPL28, MRPL41, ARID3B, RPL7A, HEXIM1, COPE, RACK1, ZFP90, DAGLB, CHST12, TOMM20, NANS, CRISPLD2, ZC3H12A, SPSB2, SDC4, SNAP29, CIB1, TGFB1, EMC3, PLEC,
GABRD, KATNB1, CCS, PRADC1, RPS25, CARD19, RHOF, ATP6V0C, RAB3A, FOS, INTS11, C11orf96, BIRC3, LRWD1, GDE1, MAFF, GSTT2, NTMT1, TKTL1, UFD1, TXNL4A, SLC25A19, HMOX2, COX4I1, CHCHD7,
ERN1, P4HB, PER1, THEM6, SAP18, EMC9, PMM1, NAA10, MYL12A, NAA38, GM2A, SYP, TUBB4B, ADRM1, VDAC2, KLHL21, LPIN1, PCSK1N, TPRN, RND1, PUSL1, ALAD, SNAI1, RRP9, RPS26,
TEDC2, MAP1LC3B2, PHKG2, RPL12, KLC3, SMIM29, PEX16, SLC25A4, KCNQ2, CDC37, SNAPC2, EIF3C, SNRPD2, GAL3ST1, PTX3, POLR3H, POLR3K, RAB24, UQCRH, ALDH3A2, FAM229B, ZCCHC17, KHK, EIF3K, IER3,
BRD2, DPM1, PPP2R5B, SOWAHC, PTGES, SNX8, CHTF18, MDH2, DUSP18, NGFR, SOD2, TMEM256, SSR4, JMJD6, HDAC5, ARG2, RPS2, BRMS1L, CLEC11A, OLIG2, A1BG, RUVBL2, EMD, POLR2J, ACOT2,
ARHGAP9, COX5B, PPFIA1, TBCC, PLAT, TMC8, SYN1, RPL35A, POP5, MIDN, GTF2B, WIPF2, ID4, HPCAL4, PLEKHO2, TUFT1, MRPL40, AFMID, ALAS1, PDCD11, MTMR14, RPUSD2, ZMYND19, HID1, ADCK5,
RBBP6, BCL2L12, RPL27A, ACAA1, PLA2G15, IMPDH2, IRF8, RPL13A, ALKBH2, POP7, CHAC1, ZKSCAN5, NPRL2, IGSF8, CBR1, ATF3, GPRIN1, SAR1A, STC1, PI3, PSME2, SPTAN1, NFKBIE, ARFGAP1, FXYD1,
SLC26A6, ASL, GFPT2, HSPA1B, BAMBI, KCTD5, TAF10, SLC6A17, HAGH, PLIN3, COL20A1, SIGIRR, CPTP, TPT1, CAPN5, TPRG1L, FAM53C, GRB2, TRIM43, PARD6A, PREB, FHOD1, PRDX5, SLC17A7, UBL7,
DACT3, CDKN2D, PSMD2, LYPD3, STAP2, PIGH, INPP5K, CRELD2, RPS13, IDH3A, ARPC5L, CARHSP1, R3HCC1, ZNF90, MYO9B, MAST3, FSCN1, NQO2, RPL10A, EZR, EIF1AD, SLC25A5, RNF181, MAX, KCNK9,
RPS17, SBSN, ETV7, SLC25A25, NOC2L, VASN, RIMKLA, LCMT1, HAP1, TMEM141, PRKCG, ARRB2, SDF2L1, RALY, SNN, CIAO1, GPAA1, ACSBG1, JUND, HDAC3, PFDN5, NFIL3, TFIP11, PGRMC1, SLC66A2,
PTTG1IP, RPS3, ARMC7, ATP5MC3, GGA1, NR4A3, APRT, EIF2B2, ZMAT5, NDUFA3, COL5A3, EXT1, SDHAF1, SAT2, LRRC73, GPAT4, PLEKHB2, SUN1, CCND3, SLC9A1, MYCT1, DHDH, CPLX1, DUSP7, TPPP,
FBL, OASL, ATOX1, GRN, SUOX, ALG3, DAPK3, CARS2, PCMT1, OCEL1, FAM234A, C1orf52, DRC9, BOP1, LRRC23, WRAP53, AAK1, EIF2B3, DOCK4, CHMP1B, ZFYVE1, EBNA1BP2, PPP1R12C, EHBP1L1, EMC6,
GDF11, CDH15, FDFT1, POMGNT2, TKT, GCDH, STK17A, EPHB3, CAMK2N2, TACC1, CALY, SPG7, TCERG1L, REEP6, NBEAL1, RSPH1, KLF2, SLC52A2, RPS11, BBS7, CYTH1, INTS1, NDUFB9, SURF1, SERPINB1,
CBFA2T2, ALKBH5, AMDHD2, ZMIZ2, EXOSC4, ZNF526, COX6B1, METRN, NOP56, TUFM, ID2, RPL31, ALDOC, SLC25A44, SLC38A12, SIRT2, SLC39A3, EPAS1, GDAP1L1, TECPR1, SYT5, RFPL4AL1, ORMDL3, CHPF, STUB1,
PPM1J, ROPN1L, MAPK8IP1, MFSD12, NATD1, ZNF10, B3GAT3, ZNF530, STAT1, TRIM27, MAPK8IP2, PLXNA3, LSR, CSRNP1, PAG1, CXCL8, RNASET2, SLC16A3, MAP3K13, NKIRAS2, CYB5R1, C2CD2L, ZFAND2A, LMBR1, AURKAIP1,
UBALD2, PSMD4, ERRFI1, ULK1, RPAIN, MIGA2, DCTN3, XAGE1A, LIN37, SURF2, FBH1, PGP, PLLP, ETFB, RNF114, WDR47, TMOD1, RELT, INTS5, DENND3, ZMYND10, EIF4EBP2, JMJD4, SLC25A39, RFPL4A,
C1S, ATP5F1B, PHETA1, PYCR3, SMAP2, CRK, ITGAX, RNF40, TMEM86A, FARP2, ACSS2, C22orf23, TSEN54, CYP1A1, YTHDF1, ACADSB, NUDT16L1, SLC39A4, FRMD8, TMEM120A, TPSB2, TMEM115, CHD4, PAIP2B, DENND2C,
SIRAL2, HLA-F, ZNF606, FLAD1, RGS16, ABCA7, YPEL4, BAK1, RGS2, TMEM201, CNN1, ACOX2, CPA2, EML2, ENKD1, MED29, C19orf73, SNCB, PSEN1, RHPN2, DPCD, ACSL3, TOM1L2, ORMDL2, ETFBKMT,
ERCC2, MOGAT1, TMBIM6, MICU1, PI4K2A, SULT1A4, HEY1, MED9, INPP5F, VAT1, FXYD7, SLC35E4, TMEM52, TTYH2, NFS1, MAPRE2, RAB5IF, ELF3, VAMP1, GPR157, MAP3K14, ANKZF1, PAOX, KCNC3, ZNF114,
AFTPH, RNASEH2C, PCYT2, ICAM3, NCAM1, SGTA, NEFL, ZCCHC14, MXD4, ECHS1, CCDC134, PIP4P1, AURKC, AGRN, KCTD11, ZFYVE27, BBS12, ZNF557, SH3PXD2B, IFT43, ATP6V1D, DYNC2H1, EDC4, TP53BP1, VRK3,
IFI27, PSMB4, FKBPL, INAFM2, CTDP1, DUSP5, TIGD3, SDE2, EGR4, LGMN, FGFR1, ANO9, CYSTM1, ABAT, HEMK1, IDI1, RPL37A, MRPL10, SOD1, RPL36A-HNRNPH2, LGALS3, CFAP20, TBC1D16, NDUFV3, MAP3K3,
TMEM41B, ANAPC11, PITHD1, CDC20, MPV17L2, MTSS1, TESK2, INAFM1, SPATC1L, NDUFS7, WDR83, PRMT2IP, FBXO36, CNNM4, MRNIP, TRPT1, SYT7, RNF126, MPC1, GPS2, ADRB2, MARK4, LMTK2, SLC25A28, EDA,
SPATA33, TMEM200B, CEBPA, LPCAT3, PGM2L1, NUDT22, NOL6, MUC5AC, SMPD1, TMEM208, CCDC47, POLR2F, BCL10, RAB11FIP3, IPO13, USB1, TRAF4, FAM43A, CKS2, IFT57, DNAJB11, PSMB1, SCN3B, NLRP4, GSKIP,
C11orf24, YIF1B, UROS, TDRKH, GCNT2, TOLLIP, AUNIP, MOB2, ATG12, SLC25A11, SPSB3, ISL2, SSBP3, ABTB1, DHRS7B, TMC6, DDAH2, KATNBL1, TRMT112, HS6ST1, GCLC, FEM1C, SH2D3C, BCAS4, LRRC46,
MORN2, CD40, SLC6A8, PIK3R3, C2orf81, PPP1R3C, RNF31, LMNA, TMEM50B, FLNB, KLF15, SEC13, MMP24OS, COLEC11, FAM76A, ZFP41, SLC25A45, BSG, STX10, SPAG9, CLCN2, ETV5, TAOK3, CHKA, PRDX2,
CXXC1, POU2F2, RNF24, FAM187A, BIN3, MANF, OXLD1, ZNF593, SIRT4, MAFA, AIMP2, CSKMT, NDUFB7, ZNF778, RPS15A, FRY, RMC1, BAIAP3, EEPD1, ANKRD1, MAN2B1, PKD1, HES7, SLC1A6, SMIM14,
BTG1, TNFRSF10B, CCDC32, FAM222A, ACADVL, CKMT1A, RAET1G, ZDHHC11B, CETN2, BUD23, TTLL3, PDRG1, TMEM160, RCN3, TMEM145, MIA3, EIF3G, GMNN, UNC13A, FAM117A, ADIPOR2, BRI3BP, TMEM184B, TEX2, ESS2,
PPP1R1A, TOR1AIP2, COQ8A, CDK5R2, GET4, CDC42EP2, ALKBH7, ATP6V1F, KIAA0513, FGFR3, SELENOO, RHEBL1, RPS8, NRIP3, CYTH4, APBB3, UBAP2, TRIB1, CEBPB, OLFM1, LUZP1, HYKK, GRIK5, TTC21A, CALCOCO2,
RHBDD2, TBC1D20, MRPS34, ARHGAP45, ISG20, TCTA, NFKBIL1, GOLGA6L9, COX5A, SLC9A7, MICAL3, TNFRSF9, PPP1R15A, CRLF1, THAP4, SYT12, YIF1A, RPL15, ZNF598, MALSU1, CCDC184, ISG20L2, HOXB13, IER5L, NUP93,
FN3KRP, ZNF773, DOK4, HIF1AN, GALK1, WHRN, ZSWIM6, CDKL5, STX12, FOXO1, SEC11C, GCNA, MATN4, KIAA2013, NPC1, LYSMD4, MAPK8IP3, TSPYL2, SYVN1, POLR2J3, AGFG2, ZNF511, GDI1, FAM162A, YWHAB,
ZNF354B, RABL2A, TALDO1, CHMP2A, RELL2, GATA4, WSCD1, USP20, ACADS, ELMO2, PPARD, PLA2G12A, ACYP2, PFDN6, NOP2, DNASE1L1, SNRNP48, DRAP1, APLP2, SLC2A14, MED26, CD55, NAGK, UQCRC1, WDR54,
N4BP3, ETHE1, ZNF83, SLC39A9, RASGRP2, MARK3, TAF1C, TANGO2, GNG7, ATP5ME, PLD3, UFSP1, DNAAF3, SLC30A1, TPPP3, UBR3, TAF13, IFT20, SESN2, ILRUN, RHPN1, KIF3B, PPP1R35, PIGF, ZNF17,
SELENOW, MTFR1L, ATG2B, NHSL2, GRTP1, ULBP2, KCNAB2, DLL3, SRRT, HARBI1, LRRC59, AP2A1, UNC45A, TRAPPC6A, EIF4A2, WIPI1, ARIH1, IFI27L1, PPP1R16B, HMGXB3, AKAP13, POLR2E, RGS10, TK1, HMOX1,
TENT5C, GABARAPL2, MEF2D, CASP9, ANKRD54, ZBTB9, CBX7, ZNF324, DGAT1, TBC1D7, PRKAR2A, NDUFA11, SLC45A4, AASS, CALCOCO1, HAGHL, GEMIN7, RNF216, POLG2, OSCP1, SPPL2A, RTBDN, FGFR1OP2, ADPRHL1, OTOP2,
CHEK2, HINFP, TOP3B, ZSWIM8, ADAMTS17, JUN, TMEM120B, CYLD, PSMA5, RPA3, MSX1, POMP, AGAP6, PPARA, GSTM3, LTB4R2, NIT1, SIN3A, TEX19, AMN1, MAPKBP1, KCNN1, LAGE3, RPL7, ZNF581,
BCAP31, CABIN1, RAB39B, GMCL1, ARHGAP27, PPP6R1, SHQ1, TIMP2, ENO2, TMEM255B, MCAT, SLC2A4, RBP5, PPM1E, SNX11, MOCS3, COXFA4L3, FBXO33, SNAPC4, PSMB3, PGPEP1, SH2D4B, STX16, INKA1, ADAM11,
FAM174C, IFT27, C18orf32, CTNNBL1, SARAF, CSNK2A2, STK40, UBOX5, SPATA2, GPR75-ASB3, FBXO31, DRC2, BRINP1, HMGA1, COX15, DHX16, TOX4, SLC38A1, SLCO4A1, WIPI2, SGTB, CTSV, CLSTN3, SENP2, IRAK2,
PIH1D1, ESRRA, RPS20, COL6A1, OTUD3, ZNF707, LSG1, OAT, GPANK1, THSD1, OPTN, TMEM179B, GNAI2, GNAZ, CD82, ENDOG, MPC2, MTOR, CLBA1, NLRP1, GPATCH2, MSX2, TMEM177, NDUFA8, MTHFR,
COX14, SLC27A5, DGCR6L, JARID2, ATP5IF1, VWA5B2, TNFAIP3, SCLY, GAL3ST4, KLHL25, DLEC1, CAMSAP3, RDH13, EGLN3, SLC23A1, RTN2, KCTD20, RETREG3, GMPR, RPL3, LMTK3, PIK3R1, RBM42, AK1, NEDD4L,
MAN1C1, FLCN, FZD4, IQCE, KNTC1, ZER1, COL18A1, LBHD1, LGALS1, C12orf60, SORT1, RPL10L, KIF13B, DGKQ, HTR3A, IL24, SOX8, CCDC124, CDR2L, CPT2, MIB2, CFAP69, ZSWIM5, SBNO1, MTRF1L,
BCDIN3D, KDM1B, PTMS, MLF2, TOR1B, BCAS3, RSRP1, SCYL1, SLPI, HABP4, ZBTB42, SUPT4H1, FLYWCH1, SERTAD3, RRP7A, C1orf50, URB1, EDC3, AP1B1, STX1A, NAB2, ZNF28, OSBP2, HRAS, SLC25A42,
RAB40B, RPS6, DNAL4, BEST4, CLCNKA, SS18L2, UBE2B, RPS29, RAB20, EIF5A2, PNPLA8, C1orf226, EXOC8, SORBS1, DCUN1D2, DPYSL4, CREB3L4

Decreased expression (2337):
TRIP6, SERPINH1, NNMT, FHL2, TUBB, CLPTM1L, CMTM3, TMSB4X, DTYMK, AP1M2, HDGF, PCLO, TPM1, CRYAB, PDLIM1, CDK4, KRT81, TYMS, HSPB1, HRNR, KRT80, RAB34, PCBD1, FSTL1, MFAP2,
BIRC5, CSDE1, AMIGO2, SUN3, PSMB5, S100A10, CAV1, MAGED1, ANP32B, TUBA1B, HDDC2, CKAP4, UBE2C, GNAS, CTSC, COMMD7, IL18, TXNRD2, LOXL1, BRK1, LOXL4, PHF19, HAPLN1, NEK6, MARVELD1,
RHOBTB3, CCND1, ARHGEF40, ATN1, COMT, TGFB1I1, TAGLN, SPARC, FOXD1, GNB1, CENPM, AXL, LSM7, KLK6, CAPN2, EDN2, FJX1, STMN1, PMF1-BGLAP, LARP6, SLC12A7, FUCA2, RAB32, SYDE1, CDK6,
KCNMA1, TSPO, IRAK1, MDK, MTHFD1L, CHRAC1, UBE2E3, MRPS7, RAN, NDUFAF8, MTCH1, CCNB2, HDGFL3, MAGED2, GPX8, PDLIM2, PTMA, MICALL1, SCARA3, JTB, VOPP1, TFDP1, ADI1, HNRNPD, NCS1,
SRI, MTA3, TPGS2, ANAPC16, STOML2, FRMD6, PFDN1, TMEM98, RCC1L, SYNPO, TRIOBP, RHNO1, RBP1, PHLDA3, TNFRSF1A, IFITM3, SMARCB1, CAMK1, ARID1A, KRT75, APEX1, SCRN1, NELFCD, HDAC7, ITGB5,
ANXA1, CCDC9B, PGM1, COL16A1, TUBB6, CCDC50, YAP1, TIMCC, RAB15, DDB2, CCDC80, LAYN, CD151, ALDH3B1, ARPC1B, C22orf39, MCM3, EVA1A, SDC1, CFH, BABAM1, ANXA10, YBX3, MMP24, EIF4G2,
SNX5, LARP1, GTF3C6, RANBP1, QPRT, HSP90AB1, CUEDC1, DBN1, HSPB8, SCD, RAI14, SEPHS1, CTPS1, MBOAT7, IRF2BP2, SPATS2L, PFN1, BCL2L1, SHISA5, THY1, GSDMD, FKBP9, HNRNPUL1, COMMD4, PEF1,
MYCBP2, TXNDC5, FIS1, ITPA, CSE1L, ILF3, TNRC18, COL1A1, BEX3, RNASE12, PTPRA, UBTF, TUBA1C, AURKA, FOXF2, TMEM45A, SNX17, PLAC8, DHRS4, USP5, CNN3, RCN1, PARVA, FAM171A1, TRPM2,
CCDC102A, SMAD3, TLN1, SMCO4, SMYD2, MSANTD3, DNPH1, NUCKS1, DCTD, C1orf198, FIBCD1, EMP3, SUGCT, SUMO2, CNDP2, ANXA2, CRTAP, ABHD4, MED12, TGFBI, COL4A2, MISP, ZNF655, CTSL, CCND2,
RPS27L, LRRN1, CPNE2, TOP2A, MID1IP1, MAGED4B, NSD2, KCNH8, RNASE3, NFKB1, SMG9, JPT2, SMAGP, SIRPA, MUC12, MARCKSL1, MMP2, UBAP2L, OLFML3, CDK2AP1, NPM1, URGCP-MRPS24, UNC13D, KCTD14, ZNF580,
HMGB2, ACKR3, ARHGEF39, EIF6, S100A2, PSMB8, PLEKHJ1, PFN2, NUPR1, PLP2, UCK2, CENPF, CSDC2, SP100, PLPP4, TLE5, KCNN4, F2R, PEA15, BID, PCLAF, PHGDH, MCM6, ACTN1, GTF2IRD1,
SYTL1, SCHIP1, HCFC1, SERTAD4, VAMP8, HOMER3, BABAM2, TCP11L1, RNF103-CHMP3, ZXDB, CALB2, CDCA3, APOBEC3B, TACC3, FAM111A, TLCD3A, MDFIC, STK25, RPN1, ANXA8L1, SPATS2, EDIL3, MAPK12, SLC43A3, TRIO,
SDR39U1, C1orf216, TRIM16, REPIN1, MCM5, MELK, DNAJC9, CUL4A, TMEM200C, RBM3, PTPN14, UBE2L3, PCBP1, CHCHD5, KCTD15, CTDSPL, XRCC6, CCT3, SPG21, GNG5, CENPA, EIF2AK4, PTPN18, CALD1, TP53I3,
HAX1, CD70, CDKN2C, DDX54, KEAP1, ADCY8, CKS1B, IFNGR2, AVEN, CXCL14, PXMP2, AK5, LMNB1, MAGEA8, TPM4, BAX, ANXA11, FST, SMIM10L1, VIM, MCM7, HNRNPR, RNPEP, MRPS18B, DNPEP,
LTBR, DDX17, PPM1M, UFC1, DCBLD1, MCRS1, NF2, CDH13, CMTM7, SGCB, GPC1, RCC2, MYEOV, NME6, GSTM4, NQO1, C1orf53, CLMB, FADS2, MAB21L4, SHMT2, NME4, LTAP1, PPP1R14B, PDIA6,
FOXS1, CISD2, CTBP2, YDJC, TMEM268, GSTK1, AKIP1, SERPINB6, DEK, TSPAN31, PRC1, USF2, PTPRF, ERH, IFITM2, ID3, VDAC1, EDARADD, EEF1A2, ANXA3, PTPMT1, LSM4, NCK2, MSL1, LRIG3,
RNASEH1, SDC2, PKN2, ASXL1, CDC123, SAMD1, UBE2Z, TRIM47, NREP, MRGBP, RBFOX2, TMPRSS4, SNRPC, RRP36, HNRNPC, HIGD2A, TPX2, CAVIN1, DCTN2, HNRNPA2B1, PSAT1, NFIB, SRMS, PACSIN3, AP2B1,
SDK1, CDK14, SLC35D2, GPC6, GAS6, RUNX2, FLII, YWHAQ, RNF7, CYTL1, HTATIP2, PIANP, PYCR1, TRIM5, PTGFRN, LAPTM4B, PPP4C, TLK2, NT5C, ERG28, MTHFD2, CRTC3, ADAM19, SKA2, EIF2AK2,
CTDNEP1, SYT17, HNRNPK, POLA2, GPR176, S100A11, ZFP36L1, SNX7, PSMC3, MED24, COPZ1, BCAT1, PRR5L, ZCCHC3, NBDY, NUDT15, RWDD2B, PPP1R13L, SYNJ2BP-COX16, HNRNPAB, LAMA5, ZNF185, MAP3K20, KPNB1, CBX5,
WNT6, MINDY4, LYPD1, MN1, TMPO, PNMA6A, MTHFD1, IRS1, ANP32A, NOB1, RAD23B, NONO, OXCT1, DHRS11, RBX1, BMP1, DAXX, KRT8, WDR18, TMEM109, TEAD2, PARP14, UBE2J1, MOV10, TAPBP,
FADD, ANO2, LRRC41, BOD1, RBM10, ITGAE, SRPX, MYBL2, NUP62, HJURP, UBE2D3, MAP1B, PLK2, MAGEA3, ZFR, RNF5, GPX1, ACOD1, DHRS4L2, BAG2, NDST1, RHOBTB1, RAB27A, PKN1, MED28
